# LJP005 SKBR3 24H-radicicol-10

Organism: Homo sapiens
Source: Enrichr library LINCS L1000 Chem Pert
Set type: genes differentially expressed after treatment with a drug or compound
Resource: https://clue.io/

Up-regulated or higher (163):
ABHD4, ACBD3, ADM, AKAP8, ALCAM, ALDOC, ANKMY2, AQP3, ARF4, ARL4C, ATF3, ATF4, AZGP1, BAG3, BHLHE40, BNIP3, BNIP3L, BRD2, CADM1, CAPG, CD163, CDKN1A, CDKN1C, CEMIP, CEMIP2,
CES1, COL9A3, CREB3L2, CRYAB, CTH, DDIT3, DDIT4, DLX2, DNAJB1, DNAJB2, DNAJB9, DUSP1, DUSP5, EGF, ELF5, ELL2, EMC3, EMP3, ENPP1, ETNPPL, FHL2, FKBP14, FOS, FTH1, GABARAPL1,
GADD45A, GADD45B, GATA3, GLA, GLRX, GPRC5A, H2BC12, H2BC8, HMGCS1, HMOX1, HSD17B7, HSP90B1, HSPA1A, HSPA2, HSPA6, HSPA8, HSPD1, HSPH1, ID2, IDI1, IER3, IGFBP4, IRS2, JADE2, JMJD6,
JUNB, KDELR3, KDM3A, KDM5A, KHDC4, KNG1, KRT34, LBH, LDLR, LEF1, LRP4, MAFB, MAGED1, MAP1LC3B, MBNL2, MCL1, ME1, MICB, MIR22HG, MSMO1, MSX2, MXI1, MYO1B, NCOA3, NEAT1,
NEU1, NFAT5, NLRP2, NOTCH2NLA, NPC2, NPL, NR4A1, NR4A2, NUP58, NUPR1, OSER1, PAPSS2, PCDH9, PELI1, PENK, PGM3, PHGDH, PHLDA2, PPP1R15A, PPP1R2, PTP4A1, PTPN12, RGS2, RIOK3, RND3,
RNMT, RRBP1, RSRC2, RUNX1, S100A10, SAT1, SATB2, SCML1, SEC24A, SERP1, SERPINE2, SERPINH1, SLC2A3, SLC7A11, STC2, SUCO, TBX3, TFPI, TGFBI, TGIF1, TIMP3, TIPARP, TMEM41B, TNFRSF11B, TPM4,
TPST2, TRIB1, TSPAN13, TSPYL2, TUFT1, UFD1, UGDH, WIF1, YPEL5, ZC3H15, ZFC3H1, ZFP36, ZNF91

Down-regulated or lower (123):
ACADM, ACTG2, ACTN1, AKAP1, ANK3, ANXA3, ARHGDIB, ASRGL1, ATP5F1D, B4GALT5, BANK1, BCAT2, BHLHE41, BRD3, C1QBP, C3, CA9, CAMK2N1, CAMKK2, CD44, CD93, CDC50B, CDK4, CNDP2, COQ9,
CS, CSGALNACT1, CTPS1, DEGS1, DENND2D, DES, DKK3, DLK1, DPYSL3, DUS1L, DUT, ECI1, EGFR, ELF3, ERBB2, FXYD6, GALNT12, GAS1, GOT2, GPNMB, GTPBP8, HSPG2, IGFBP7, IPO4, IPO9,
KAZN, KCTD12, KIAA0930, LAGE3, LGALS3BP, LRIG1, LYPLA1, LYSET, MANSC1, MAPKAPK3, MEF2C, MEIS2, MPZL2, MRPL12, MRPL15, MRPS16, MRPS7, MSL1, MUC16, MYH11, NBN, NECTIN3, NFIB, NMU, NPDC1,
NR2F6, NREP, NVL, OXLD1, P4HTM, PBX1, PDCD6, PDLIM3, PEG3, PFKP, PLN, PLXNB2, PPT1, PRKCD, PRUNE2, PSIP1, PTGS1, RALB, RCAN1, RPS4Y1, RTN1, SERPINE1, SLC16A3, SLC3A1, SLC4A4,
SNCA, SOBP, SPARC, SPDEF, SPINT1, SPON1, SPP1, SRM, SRPX, STUB1, TACSTD2, TFDP1, TGFB3, TIMM9, TMEM223, TNFAIP6, TRAP1, TRIM14, VCL, VTCN1, YBX3, ZMIZ1, ZWINT
